# Genes Up-Regulated In Expression In Cortex Of 5 Mon R6/2 HD Mice GSE26317

Organism: Mus musculus
Source: Enrichr library HDSigDB Mouse 2021
Set type: gene signatures collected for Huntington's disease research
Resource: https://www.hdinhd.org/

Genes (172):
Rnf213, Dgka, Echdc2, Acot1, Tal1, Pds5b, Sec61a2, Igf2bp3, Mecp2, Hoxc6, Dlx2, Zc3hav1, Mau2, Gpx8, Ddx46, Barx1, Nae1, Zmpste24, Pdlim7, Polr1a, Map1b, Samd9l, Dtx3l, F2r, Epha5,
En2, Rem2, Scrn1, Ddx17, Cdkn2b, Cd274, Hoxb2, Cr1l, Mok, Fkbp14, Hdac1, Wrnip1, Pkd2, Bdh2, Nfya, Wrap73, N4bp2l1, Ankfy1, Sfmbt2, Irf9, Ppil1, Cpne6, Emd, Smoc1, Stard7,
Glra2, Dct, Maneal, Irx3, Rit2, Izumo1r, Crebbp, Peli3, Neu3, Capsl, Siral2, Inpp1, Ccar1, Crybb3, Cbx8, Psip1, Scart1, Rsad2, Prdm2, Slc6a15, Hira, Abca7, Rbfox2, Meis1, Fbl,
Hoxb13, Acot7, Marcks, Trak2, Uqcc1, Hoxd8, Eif2ak2, Rspo3, Xpa, Usp11, Atf2, Ttc3, Trmt2b, Twist1, Dnajc12, Dync1i1, Flot1, Irx5, Csnk1d, Samd14, Ppm1g, Ube2e3, Ifitm1, Prpsap1, Nif3l1,
Ercc3, Rab9b, Kif1a, Hexim1, Atp6ap2, Clcc1, Kif1b, Prr11, Foxf1, Gbp2b, Nqo1, Zc3hc1, Hoxa7, Bmi1, Tpm3, Iah1, Asl, Hoxb5, Dmrt3, Lgals8, Zfx, Armc8, Grn, Hoxd9, Mindy1,
Slc35e3, Usp18, Lgals3, Pmm2, Pafah1b3, Shox2, Gng4, Rfc3, Ifitm2, Rnf14, Cc2d1a, Cd200, Hsp90ab1, Lypla1, Vax2, Fhl1, Top2a, Il17rd, Rab32, Gprasp2, Arfip2, Hpgd, Adcy3, Ccdc126, Rhoj,
Acin1, Strip1, Kri1, Hmces, Onecut2, Rgmb, Mrps31, Apod, Vps51, Faf1, Itch, Bst2, Stat1, Slc35a5, Palld, Sgk3, Gale, Cemip2, Stmn2, Msx1, Bax, Ifit3

Study: GSE26317
